Organism: Rattus norvegicus
Source: Enrichr library TG GATES 2020
Set type: genes differentially expressed in rat or human cells and tissues after a compound
Resource: https://toxico.nibiohn.go.jp/english/

Genes (2698):
Jam3, Utp25, Spsb3, Micall2, Chrac1, Lamc2, Adh1-ps1, Kyat3, Pld3, Melk, Klf4, Gpr37, Ifngr2, Pla1a, Dcun1d2, Crebl2, Coq10b, Bcam, Eef1d, S1pr1, Fasn, Dpm2, Ptprs, Yrdc, Siral2,
Sharpin, Serpinb6a, Arid1b, Cyp4f4, Adtrp, Sec13, Urgcp, Mrpl23, Wars1, Lst1, Enpp3, Hyal3, Glyr1, Fbxo41, Hook1, Insrr, Amot, Snrnp27, Etv4, Med29, Mex3c, Ppp2r2b, Fam89b, Slc25a10, Rpl12,
Serinc5, Itpr2, Spryd3, Mkks, Esrrg, Hacl1, Ddr2, Mrps24, 2810025M15Rikl, Ikbip, Caly, Ubac1, Hmgn3, Akr1a1, Ifngr1, Anp32a, Alox15, Gask1b, Yipf1, Bltp3a, Aldh1a1, Gpx7, Cd300a, Lypd8l1, Fam120b,
Sgk1, Slfn2, Cstb, Cxcr4, Fam167a, Mrpl22, Adm, Grn, Trappc4, 2610318N02Rikl, Azgp1, Nfatc1, Cdca5l1, Cyp2a2, Trib3, Arhgef19, Akr1b15, Cab39, Pde4dip, Phf20l1, Kars1, Myrf, Slc25a33, Jpt1, Cttnbp2nl,
Nr1i2, H6pd, Gulo, Timm17a, Cops7a, Wwc3, Wbp1l, Ghrl, Vamp4, Uqcrc2, Rgs19, Il7r, Adarb1, Vim, Cdkn1b, Ptprc, Pam16, Igfbp4, Fxyd1, Nnmt, Dlgap5, PRDX2-PS2, Prob1, Usp11, Ccrl2,
Ptpro, Dusp7, Cxcr5, Tpm3, Svop, Myo5c, Errfi1, Heph, Lyrm9, Birc7, Dnase1l3, Cst3, Rhof, Rnd1, Reep5, Tysnd1, Prss23, Arsb, Stil, Tef, SUPT4A, Cars1, Mmrn2, Fabp4, Polr2a,
Ube2s, Nsmce1, C8b, Slc6a8, Prss32, Cxcl10, Rgp1, Pigt, Ints4, Ces1d, Pmm1, Lrrfip1, Arf1, Laptm5, Cd63, Cep170b, Fhod1, Msmo1, Pin1, Eprs1, Casp3, Plekhf1, Hdlbp, Trpm4, Slc2a5,
Gss, Acss1, Igfals, Mrps17, Dars2, Gas6, N4bp2, Slc25a4, Cops9, Rab4a, Smarcd2, Slc17a3, Tesc, Enpp2, Mrpl20, Erc1, Ptprz1, Bad, Rrp12, Kif22, Dlg4, Tmem245, Vstm4, Atrn, Slc5a1,
Med30, Ift122, Arhgap22, Hmox1, Stard5, Tgif1, Tlr4, Uxs1, Gdpd5, Clec4a1, Gnpda1, Fkbp8, Pafah1b2, Asl, Slc16a6, Abcc3, Tff3, Plau, Ankzf1, Spata33, Uqcrh, Tenm2, Mmp14, LOC102550606, Ltn1,
Skap2, Rbks, Fgfr3, Trim5, Mme, Cystm1, Zfyve19, Arl4a, Mef2c, Hapln3, Pigl, Cep76, Isyna1, Ugt2b34l1, Fbxl17l1, Mapk14, Grm2, Mta3, Wnt2b, Las1l, Txnip, Ptpn11, Lpxn, Rexo2, IGF1SL2,
Ctr9, Vps45, Pdia4, Awat1, Magohb, Rxra, Clec11a, Bcl6b, Cpe, Robo2, Asgr2, Cstf3, Ppargc1a, Llph, Gabarapl1, Akr1d1, Cdc42, Fars2, Atf5, Dynlrb1, Limch1, Tmem250, Myo5a, Efna5, Casp1,
Cct4, Jam2, Cope, Rtn4rl2, Actn1, BCL2A1A, Styxl1, Map7, Slc6a13, Ammecr1l, Rnf39, Arhgef17, Lasp1, Filip1l, Mrps18a, Ywhab, Rarres1, Man1a1, Dap3, Ercc1, Nectin2, Ucp2, Mfsd12, Sgcb, Neurl2,
Polr1c, Adgrv1, Ubap1l, Zfp592, Actg1, Calml4, Zic4, Bcl2l14, C1qc, Hycc2, Ano7, Cotl1, Cmtm3, Nap1l1, Kras, Ppp2r3a, Ccnb2, Eef1b2, H2ax, Pcsk6, Rae1, Siva1, Trim59, Heatr1, Dgkq,
Upf3a, Ccna2, Clic1, Smap2, Anxa5, Art3, IRGM1, Lsm4, Tcf7l1, Iyd, Hsd17b10, Pigc, Zbtb20, Clec12a, Trim65, Pdgfrb, Tmem252, Tmem87a, Arpc2, Tmx3, Slfn9, Eml2, Ttc17, Rab20, Hdgfl3,
Cmya5, Exoc1, Magix, Npl, Dlc1, Tead1, Eif3l, Gmfb, Tyms, Csf1r, Perp, Rbm43, Sfxn3, Micu3, Mettl25b, Cldn12, Larp1b, Glg1, Tbl3, Nat9, Siah2, C1h19orf12, Trmt10a, Cpt1a, Nfib,
Bmp2k, Pop5, Uchl3, Atp6v1e1, Mims2, Slc38a3, Helz2, Tle2, Plekhf2, Eif3d, Plcd4, C8g, Plxnb1, Mrps27, Tsc22d2, Prelp, Pklr, Cyp3a18, Nhej1, Glb1, Hadhb, Cebpz, Hpcal1, Sesn3, Rac1,
Hyal2, Sh3yl1, Eri2, Golm1, Itpk1, Tomm6, Cd8a, Ccdc34, Enc1, Tgm2, Clec4a3, Mcfd2, Znrf1, Rerg, Fxyd6, Slc25a13, Ptpn18, Csnk1e, Sgca, Scand1, Nxpe2, Gadd45a, Slc22a25, Myo1c, Pttg1,
Rdh14, Adprh, Gpatch11, Mapre3, Senp2, Cyp2a1, Glo1, Ccdc66, Sfxn5, Tob1, S100a16, Surf6, Olr1, Psme4, Cct7, Aldh1l2, Large1, Serpine2, S100a10, METTL7A1, Hprt1, Brd4, Kifc2, Rims2, Dnpep,
Taf10, Apobec1, Pltp, Mrps34, Lyrm2, Fbln2, Napsa, Capn1, Kif3a, Nedd8, Itga6, Tpi1, Tspan33, Nbea, Appbp2, Kctd3, Asb13, Mtrr, Fhl2, Thoc5, Cemip, Tshz3, Top2a, Thnsl1, Serpine1,
Cd200r1, C1qtnf1, Lmtk2, Cd86, Tcof1, Mthfd2l, Birc2, Fitm2, Lck, S100a6, Map4k1, Meg3, Rnh1, Trmt6, Gorab, Slc25a42, Mims1, Dhx58, Snrpd3, Oxr1, Dhrs7, Sdad1, Jund, Itgal, Phf23,
Fzd6, Cipc, Lrp3, Smarca2, Mllt3, Ptger3, Itih1, Mrpl35, Atg5, Twist1, Rnf217, Timeless, Slc22a1, Rapgef5, Mat2a, Comtd1, Huwe1, Arhgap20, Lrp5, Serpinf2, Ccer2, Lsm8, Rpl23, Dok1, Pfkfb1,
Nup54, Prrc2a, Dus1l, Oser1, Ifit1, Sec16b, RGD1309310, Gse1, Pycr2, Adam6, Knstrn, Ptn, Cldnd1, Armc9, Reps1, Atp6ap1, Chi3l1, Myzap, Veph1, C1h19orf33, Nmd3, Sumo2, Ccnc, Muc5ac, Acsl1,
Tgfbi, Atl3, Duoxa1, Emc8, Zbtb40, Ormdl3, Efhd2, Ddr1, Arpp19, Ppp2r1b, Ltbp1, Ier5, Sbno1, Rnd2, C1qbp, Acer3, Ddx17, Tmcc2, Cd320, Swi5, Ldaf1, Aif1, Crym, Agrn, Ftsj1,
C1h11orf58, Coq7, Rpl6, Gars1, Capn10, Pard3, Sdc1, Itm2c, Rps15a, Srp19, Fbn1, Riok3, Txndc12, Bbox1, Sugct, Ahctf1, Serpinb1a, Pkp4, Rcl1, Rarres2, LOC683192, Bambi, Csnk2b, Ltc4s, Afg2b,
Ankrd46, Acadm, Ube2m, Mrpl12, Cox6a1, Pbsn, Casp6, Kif23, Ube2j2, Col11a1, Fnip2, Cct5, Apoa2, B4galt5, Rgs3, Pithd1, Aurkc, Slc44a1, Ubqln1, Nrep, Osbpl1a, Glipr1, Cgn, Mnat1, Fcrla,
Wdr11, Gucy1a1, Atraid, Mrpl54, Ddit3, Col9a3, Psmb2, Tmem260, Sox6, Itgb3bp, Sez6, Atp1b1, Parl, Meox2, Paqr8, Sars1, Bud31, Slc22a23, Pabpc1l2a, Rac2, Trim39, Cgnl1, Snapc2, Nfya, Slc4a11,
Igsf10, Asah1, Dpt, Cd9, Tma16, Abhd14b, Il10ra, Xrcc5, Spa17, LOC102556054, Zmat3, Ednrb, Plscr2, Pon1, Hnrnpdl, Id2, Ackr3, Coq10a, Polr1d, Cdo1, Csrp2, Tle4, Lgmn, Tagln, Avpi1,
Vps33a, Cks2, Sdsl, Lce1f, Ctnnal1, LOC501038, Abitram, Tpst1, Ulk1, Zfp354a, Cenpw, Neu2, Wls, Dpy19l3, Ctdsp1, Haao, Dram1, Scn10a, Dnajb2, Ptpre, Bola2, Rpusd3, Atrnl1, Dpp7, Bex3,
Emc4, Rars1, Snx11, Evi2a, Numb, Mtap, Nsa2, Sdr39u1, Ctps2, Bcl2l11, Fbxo6, Tshz2, Sorbs3, Odad4, Slc12a6, Stim2, Anp32e, Spink1, Ramp2, Cobl, B4galt6, Gpr146, Magee1, Actr6, Ccl3,
Cxcl6, Gpx3, Sepsecs, Plk2, Aldh1a2, B3galnt1, Ppm1g, Mbd1, Adhfe1, Ifrd1, Pea15, Rassf4, Acaca, Chpt1, Pdgfc, Thoc7, Agpat5, Sdc2, Paqr9, Lyz2, Tmem106a, Mdm2, Cd47, Mocs2, Clec7a,
Fads3, Mex3d, Acss2, Kdelr3, Col4a5, Cblc, Onecut2, Nrg1, Nckap1l, Ttc28, Dbnl, Smndc1, Elovl5, Bhlhe41, Ywhah, Slc50a1, Ldb3, Metrnl, Hscb, Arl6ip4, SCPRO2, Tmem204, Rpl11, Ndrg2, Atp5pd,
Phc2, Pex5, Ephb6, Pacsin2, Cd55, Kcnma1, Colec11, C8h11orf52, Rida, Rfc3, Slc22a8, Tcf7l2, Slc31a1, Tm7sf2, Hamp, Ahnak, Rasgef1b, LOC102555928, Rtn4, Pglyrp1, Phf19, U2af1, Xk, Ccnd1, Adgrl2,
St8sia3, Ttc9c, Mpc2, Sbds, Exph5, E2f8, Rcn1, LOC102553701, Tmem127, Zfpl1, Fuca1, Ces1c, Bcs1l, Tpd52, Cd200r1l, Tfdp2, PRSS43, Limk2, Atp6v1d, Atp5f1d, Pkia, RPS4L, Pdss2, Ccdc86, Fam110a,
Sae1, Nt5c3a, Arhgap42, Dctpp1, Rab3ip, Tec, Tomm5, Rhoa, Hdhd2, Snrpa1, Etnk2, Kif13a, Gsta3, Rbfox2, Snx18, Hexb, Arl11, Ppt2, Cd53, Stxbp5, Get3, Mybl1, Eif2s2, Kcnq2, Vwf,
R3hdm2, Tmem184b, Cflar, Polr3k, Itgav, Cyp51, Slc39a4, Ost4, Spsb4, Cpq, Mtmr2, Plin3, Stbd1, Rcbtb2, Eeig2, GM14744, Ppp1r12a, Pgm1, Ca3, Cep57l1, Gcdh, Pomgnt1, Cd33, PLAC9A, Psmb9,
Bckdha, Bloc1s2, Rrm1, Hsd17b6, Adgrl1, Pfdn4, Sestd1, Sema6d, Cabp1, Fut4, Rpl7, Rpl4, Ss18, Nkd1, Fcer1g, Lyst, Med21, Gpsm3, Psmb1, Mgmt, Insig2, Pias3, Sltm, Anxa7, Capg,
Capzb, Lamc1, Vrk1, Catsperz, Osbpl11, Ezh2, Naaa, Rpl26l1, Sec61a1, Il20rb, Rcn2, Exosc4, Bsg, Stom, Gps1, Rtn4rl1, Kyat1, C19h1orf198, Actr2, Dcn, Pex13, Tp53inp1, Arhgap11a, Chdh, Ginm1,
Sft2d2, Slc41a3, Agfg1, Psmg2, Lgsn, Wasl, Dcun1d4, Acsl5, Slc7a7, Flrt2, Gprc5c, Kmt2c, Nt5dc1, Synj1, Zdhhc13, Prelid3b, Rhbdf1, Hsd17b2, Gcgr, RT1-CE5, Rnps1, Rps16, Pxdc1, Rig1, Tmem150a,
Smpdl3a, Gucy1b2, Ube2h, 1700020N01Rikl, Tapbp, Aebp1, Arhgef16, Rps15, Shmt2, Ipo7, Bub1b, Mmd, Rpl23a, Atp23, Ddias, Zfpm2, Tspan18, Efhd1, Optn, Hpn, Pgrmc2, Ndrg3, Ccl26, Cdk5r2, Smim29,
Prss8, Cdc40, Prss27, Rab32, Ndufa7, Utp4, Map3k12, Rbck1, Il1r1, Rassf3, Stk10, Thbd, Oplah, Nedd4l, Cybb, Rtn1, Ltv1, Cyba, Pon3, Smim1, Thyn1, Cct2, Laptm4a, Rps24, Prickle2,
Slc17a2, Mapk9, Sulf1, Nox4, Vdac3, S100a11, Pclaf, Ctsl, Dtymk, Guk1, Slc25a3, Prelid2, Fkbp9, App, Fbxl7, Ap1s1, Ppp1r13b, Nsdhl, Rab13, Basp1, Mafk, Zwint, Ywhaz, Nudt21, Taf1d,
Srpk2, Ralgapb, Rap1b, Gclc, Glyctk, GM11808, Creb3, Cap1, Tyrobp, Tnfsf12, Extl1, Qpctl, Prkd3, Ppt1, Klf12, Cavin3, Tcn2, Tmem184c, Ccl21, Igsf6, Adgrg1, Tgfbrap1, Trib2, Ift52, Zfp688,
Abhd2, Tubb2a, Ptges2, Clmb, Aprt, Tgfb1i1, Caprin1, Dstyk, Btg2, Hgfac, Mup4l1, Sec62, Baiap2, Aqp7, Fbln1, Tmem120a, Nab1, Psmb10, Rngtt, Rfc4, Uso1, Mycbp, Gtf2h2, Prkch, Hmmr,
Bace2, Ank1, Vps36, Nme2, Ipo4, Thbs4, Amn1, Pola2, Plek2, Tfpi, Tspan5, Sncg, Tbc1d4, Ctsd, Rangrf, Lsamp, Zfyve16, Mab21l3, Rnase1l2, Rab15, RT1-Da, Lypd3, Cct8, Cmss1, IFI211,
Pm20d2, Dpys, Rhob, Tmx1, Gdf15, St6gal1, Chst12, Slc27a2, Otulinl, Hacd3, Cdk1, Fam167b, Spg7, Akip1, Cacna1f, Agtpbp1, Srp14, Mmp23, Col5a2, Hcls1, Loxl2, Ctdsp2, Klhl6, Aurka, MUP8,
Mettl15, Grk6, Slc16a13, Nr3c1, Xylt2, HAND2OS1, Plscr1, Rhoc, LOC100909491, Hnrnpa1, Them7, Pde6d, Mrpl51, Inip, Rbpms2, Timp1, Bfsp2, Abhd4, Midn, Rassf10, Ssr2, Hpf1, Sh3bgr, RT1-Ba, Dab2,
Abcc5, Smarca4, Krt23, Cadm1, Pno1, Ppm1d, F12, Tbc1d2, St3gal1, Bcl2l1, Rasa4, Nudt15, Extl3, Csad, Trub1, Vipas39, Usp47, Nfatc2, Zng1a, Hsd11b2, Msn, Aars1, Tnfsf13, Ap2m1, Limd2,
Ptk2b, Rflnb, Drgx, Nectin1, Abhd11, Pdk3, Gpr155, Rragc, Fry, Anxa2, C1qa, Pfkp, Kcnt1, Apbb1ip, Khk, Smim14, Scarb1, Chmp4c, Slc41a2, Fbxl5, Pcsk9, Cldn8, Phlda3, Phtf1, Arhgef26,
Cyp2d4, Aldh1a3, Mrps30, Gria3, Rgs10, Irf3, C5ar1, Mbd2, Nptn, Igfbp7, Ddx21, Med9, Secisbp2l, Cpn1, Snx5, Tusc3, Orc6, Eefsec, Rpf2, Taf1c, Cdca3, Lgals2, Adipor2, Smad7, Ttc19,
Pzp2, Ubxn6, Bcas2, Gtf2h1, C13h1orf115, Tm9sf4, Mvb12a, Ak2, Etv5, Sox4, Vamp5, Kif11, Ypel3, Rbbp8, Pbdc1, Cib1, Cd74, Agmat, Auh, Slco1a6, Rpia, Lgals4, Pdk1, Eps8, Tspan13, Nme1,
Mon1b, Zfp618, Npc2, Homer3, Cyrib, Pals2, Tmem86a, Fsaf1, Capza1, Hebp2, Kifc3, Cyc1, Tnfrsf1b, Ephb4, Sult1c3, Slc39a10, Hinfp, Eppk1, Ccdc124, Gmnn, Wipf1, Glyat, Immp2l, Atp6v1a, Rnf144b,
Fah, Tubb5, Cdkn2d, Rpl22, Tcaim, Ten1, Gprc5b, Pagr1, Negr1, Rgs5, Epb41l2, Ckb, Chkb, Mycbp2, Hrk, Ncoa2, Fabp5, Slc3a2, Elk3, Fat1, Mlycd, Frmd8, Hsd17b4, Ggt5, Slc46a1, Arl10,
Cdh2, Golt1b, Rdh5, Cox8a, Pank3, Cenatac, Wsb2, Scd, H2al2l, Lbhd2, Dym, Rchy1, Elovl6, Rsad2, Ppp1r2, Kcns3, Srfbp1, Psap, Ddost, Csgalnact1, Abcd1, Ccdc90b, Hmg20b, Esam, Rpl34,
Wfdc6a, Fahd1, Atf3, DYNLT1A, Jag1, Ccl9, Timm8a1, Srsf4, Borcs8, Ccny, Id1, Scfd2, Dbndd2, Eaf2, Cyb5b, Gstt1, Phlda2, Slc39a8, Snx12, Rps27l, Slc6a9, Dpp4, Cox17, Avil, Rassf6,
Sprtn, Eef1akmt1, Kcnj16, Hexim1, F2r, Ap1s2, Usp9x, C4bpb, Sugt1, Acot12, Klkb1, Pigr, Apela, Cox7a2l, Ezr, Tmem64, Abcc8, Nucleolin, Lgals1, Gstp1, Aldh18a1, Dennd5a, Stxbp6, St3gal5, Naca,
Clec4a2, CBM2, Adora2b, Macf1, Igfbp3, Urad, Tent4a, Atp2a2, Ndufs3, Cdv3, Trmt10b, Ccno, Sart1, Zfp467, LOC102546766, Srrd, Map1lc3a, Gbe1, Bloc1s1, LOC100911946, Arl14ep, Parp9, Slc7a6os, Nif3l1, Rpl18a,
Cttn, Snrpd2, Mylk3, Mars1, Fads1, Zfp846, Mrpl45, Cd14, Nme4, Flna, Sidt1, Cyb5r3, Agfg2, Inpp5d, Uckl1, Gng2, Thumpd1, Cxcl12, Kiaa1191, Ino80c, C18h18orf54, Npdc1, Cdk2, Lrfn4, Srxn1,
Syne1, LOC100911806, Mybl2, Klc4, Marcks, Susd2, Egln3, Mgat4b, Slc49a4, Pdk2, Repin1, Zc2hc1a, Ndn, Slc25a28, Capn2, Polr2j, Plcb1, Nthl1, Dcaf8, Notch1, Il6st, Vegfb, Rad1, Crem, Ttc36,
Elp5, RGD1562890, Eva1c, Trmt1, Niban2, Me2, Fastkd5, Slc15a3, Aimp2, Cnksr3, Ugt2b1, Echdc1, Glrx3, Bcat2, Crlf3, Dapk3, Tns3, GM4961, Cygb, Rbm8a, Trappc1, Tacc1, Ndufaf4, Stub1, CGCT,
Ulk2, Timm8b, Card19, Erg, Adi1, GM9833, Ftcd, Sav1, Ids, Popdc3, Tpm4, Inhbc, Slc35b1, Dhtkd1, C18h18orf32, Gtf3c2, Ddhd1, Apon, Ptpn6, Tbc1d2b, Sel1l, Cyth2, Rpl41, Cd7, Med10,
Bmf, Pcca, St6galnac6, Arnt, Mroh7, LOC100911038, Alyref, Arhgdib, Rtraf, Inmt, Igfbp2, Hsdl2, Lrrc8c, Bank1, Tmem43, Dnajb9, Eif3k, Taok3, Tardbp, Pdgfra, Masp2, Myo1f, Hnrnpa0, Rpa2, Msrb3,
Ciao2b, Ncf4, Cdkn1a, Ddb2, Shkbp1, Gnb5, Mapk8, Aldh2, Me1, Dnaja1, Ddx18, Arhgef2, Lgals3, Lama5, Lima1, Alkbh1, Tceal9, Ptprh, Iqgap3, Abcg8, Spred3, Nmt1, Sertad1, Naa20, Serpinh1,
Slc43a2, Clpp, Eif1a, Dguok, Kif16b, Rhog, Hcst, Spc24, Apmap, Camk2d, Rnf169, Icam1, Fgl2, Rbms2, Otud6b, Coro1a, Gpt2, Bmp5, Ndufb7, Sel1l3, Frzb, Ythdf2, C10h17orf58, Rpl19, Tmbim6,
LOC100912449, Ralb, Ap3s1, Aak1, Vasp, Cyp2d2, Adora2a, Tomm20, Lsm7, Mrpl17, Fam43a, Ipo11, Macir, S100a13, Lmna, RT1-S3, Gpld1, Pxmp2, Aldh1a7, Tnfaip2, Rab31, Tspan9, Sac3d1, Acly, Lmo4,
Ube2c, Zbtb4, Clec10a, Arl2bp, Ldlr, Ncoa7, Slc25a48, Rps23, Cpsf7, Pip4k2b, Glt1d1, Ak6, Itgb2, Btbd3, Ctsb-ps, Mad2l1, Slco2b1, Pex11a, Ctnnbip1, Paxx, Slc66a2, Mlh3, Serpind1, Col6a3, Haus7,
H1f10, Psmb3, Tmem9b, B3gat3, Fem1c, Ankrd27, Il33, Crls1, Tmem47, St3gal4, LOC100910973, Nifk, Eola1, Sc5d, Vopp1, RT1-Db1, Txnrd1, Supt5-rs1, Abcb11, Kctd13, Bcl2l12, Pctp, Pex14, Aurkb, INF2Q,
Lcp1, Ect2, Prom1, Pdcd6ip, Myh10, Erh, Foxa3, Eva1b, Crebzf, Pcif1, Hint3, Grap, Crip1, Lmo2, Pip4k2a, Ssr4, Rgs2, Cln6, Zfpl, Myl12a, Dpep1, Alas2, Klf6, Btbd10, Cebpd,
Rbm38, Tnfaip8l2, Eif3i, Cracdl, Adam11, Pdcl3, Aldoa, Mad2l2, Bcl7c, Cept1, Pstk, Trappc9, Il1a, Nmrk1, Aff4, Vkorc1, Ift43, Tuba4a, Leprot, Trim28, Sft2d1, Fxyd5, Lxn, Tspan3, Zfp787,
Polr2g, Rpl35, Eif2b2, Reck, Tmem38a, Hnrnpa3, Nos1ap, Cnpy4, Cd163, Jtb, Ube2k, Vav1, Atp6v1c1, Ppp2r5e, Sec24d, Dnaaf9, Eif3g, Mtfr1, Ly96, Dock5, Carmil1, Ttc39b, Sri, Kcnj10, Pygb,
Slc35a5, Kcnn4, Tob2, Col4a2, Mmp24, Klf3, Mef2a, Usp12, Invs, Ankh, Qprt, Ccdc80, Pkig, Epha6, Gmppb, Prc1, Josd2, Pak2, Cdh13, Cacna1d, Prxl2a, Dync2h1, Btrc, Zfp729, MOBQ4,
Plekha1, Timp2, Gnb4, Gabre, Arpc5, Arhgap9, Cdyl, Inhbe, Anxa3, Spcs1, Olfml3, Tbxas1, Ugt2a1, Eef1e1, Ppic, Pdp1, Snrnp40, Jun, Tom1l2, Slc6a6, Eps8l2, Blcap, Cbx6, Ces1e, Papss1,
Suclg2, Arhgap26, Atp2c1, Tmsb4x, Tnnc2, Sowahc, Slc39a6, Tmem106b, Cers6, Gjb1, RPL31-PS25, Rcor1, Appl1, Vezf1, Plaur, Tmem116, GM20498, Ces2el1, Cln3, Ncaph, Ssu72, Rnf151, Vegfa, Sdcbp, Cyp2j3,
Tep1, Acp5, Ninj1, Nrf1, Snrpf, Abhd16a, Selenom, Hspb1, Hdac1, Mfge8, Nupr1, Evi2b, Sult1b1, Pef1, Arrb2, Zfp84, Yars2, Gnptab, Rps3, Acsm1, Arf2, Zfp36l2, Vbp1, Vash2, Mpv17l2,
Trim26, Cdca4, Slc48a1, Igf2r, Sult1c2a, Ppp1r9b, Tsg101, Tmem178a, Cd8b, Arhgap15, Hmgn2, Cep20, Senp3, Slc25a36, Tmem205, Son, Ebna1bp2, Ska1, Mmp2, Prr12, Dcph1, Sctr, Slco2a1, Strada, Plk5,
Stard4, Rcan2, Nfil3, Tubb4b, Fzd4, Il2rg, Sec63, Pgap4, Dctn6, Dohh, Psma2, Acbd3, Pofut2, Bin2, Ppp1ca, Gnb1, Nlk, Evl, Colgalt1, Iqgap1, Tnfrsf11b, Chsy1, F8, Cryab, Shf,
Krt20, Acta1, Lss, Nufip1, Lcat, Tent4b, Bbc3, Id3, S100a8, Celf2, Naa60, Nrbp2, Gnai2, Etf1, Dpcd, Med6, Polr2d, Cdk18, Bnip3, Vma12, Akr1b1, LOC102546992, Col1a2, Cnpl, Capn5,
Cgrrf1, Mvp, Cdk17, Higd2a, Lyrm1, Tacc3, Neurl3, Ccl6, Ddx39a, Cdadc1, Commd3, Pou6f1, Spin2b, Klf5, Nuf2, Dusp22, Ssb, Ptgis, Klf2, Hsd17b7, Tp53inp2, Abtb3, Med1, Nrros, Pdzk1ip1,
Abat, Ly86, Adk, Cmbl, Gbf1, Plch2, Csnk1g3, Snx6, Cd48, Orc4, Col24a1, Ttpa, Coa3, GM11575, Lrba, Kif18b, C1qtnf2, Tomm22, Tmem26, Gyg1, Il18, Serpina7, Crat, Tnfrsf21, Ly6e,
Cwc25, Pde8a, Xkr8, Ifit2, Ap3m2, Rab7b, MFSD14A, Narf, Cyp4f5, Ube2t, Rnf216, Slc16a10, Psmg4, Psma1, Nudcd2, Sult2b1, Slc43a1, Sh3bgrl3, Rsrp1, Dpysl2, Sspn, Trip6, Inppl1, Sack1h, Sorbs2,
Rps8, Col4a1, Lrrc42, Mmp12, Krt18, Grb7, Osbpl3, Cox5b, Efemp2, Acot9, Gcnt1, Nup205, Slc66a3, Ireb2, Itgb1bp1, Gtse1, Plekho1, C1qb, Fnta, Cyp2t1, Tom1, Foxh1, Rpl37a, Sgce, Pgghg,
Plk4, Pard6b, Cxcl9, Il10rb, Ldhd, Snrpd1, Sulf2, Kif21a, Scly, Comp, Nfia, Dip2c, Psmd6, Brix1, Cpt1b, Ptpn2, Hddc3, Rbmxl1, Dglucy, Ptpn13, Adra1b, Ica1, Tlr8, Ephx1, Acox3,
Pkib, Mgll, Atxn1l, Htatip2, Mob3a, Foxo1, Rsf1, Fmo2, Pwwp2b, Tcea2, Macrod1, Aven, Gemin7, Gne, Cd79b, Runx1, Clu, Snrpb2, Iws1, Cyp2b3, Sphk1, Rom1, Ncstn, Lpl, Vstm2b,
Slc37a4, Prrg4, Slamf9, Xtbd1, Mark2, Abhd6, Traf6, Gmfg, Tmem35b, Cdc42ep3, Mrpl52, Rnaseh2b, Nol12, Eif1ax, Ppp2cb, Abcg1, Fkbp1a, Aldh7a1, Racgap1, Ifitm1, Dhx30, Ccnl2, Smoc1, Unc45a, Lipe,
Dck, Psmc1, Daxx, Rpl18, Pcsk5, Ptprr, Ubr2, Thumpd3, Prlr, Hapln2, Hnf4a, Pnrc2, Mier2, Echdc3, Pip4p2, Usp38, Rab3gap1, Tspan8, Rpl14, Arhgdia, Tor1b, Nrcam, Gphn, Lrrc41, Dhrs7b,
Abcc1, Nkiras1, Eef1g, Ube2f, Inpp5e, Gpat4, Sycn, Fads2, Thop1, Alox5ap, Rpl24, Fstl1, Rbp7, Rab3d, Dph3, Mustn1, Smurf1, Ptprd, Tmem14a, Kdm4b, Mterf3, Syap1, Leprotl1, Fzr1, Plbd1,
Cd38, Lzts3, Svbp, Necap2, Cdk2ap1, TCPM1, LOC102554630, Cr1l, Snx24, Zfp68, Gale, Ankib1, Emp3, Lgals3bp, Fggy, Timm29, Dkk2, Sapcd2, Mtus1, Nap1l4, Gca, S100a4, Churc1, Sfrp1, Wwc2,
Ppp1r18, Srd5a3, Slc9a9, Ets2, Khdrbs1, Pald1, Pigx, Nfe2l2, Smyd2, Snx17, Dpyd, Tmem115, Ddx59, Ndst1, Gpnmb, Prkn, Ddx49, Ppm1l, Tor1aip2, Tmcc3, Anxa1, Proc, Tspo, Rps11, Tmem51,
Tatdn3, KIS2, Nup88, Pcyt2, Cpb2, Rab11a, Slc8a1, Pcbp3, Aatf, Tmem144, Rpp21, Dctn2, Slirp, LILRB4A, Cxcl16, Bcar1, Lamp1, Flywch1, Deptor, Fxyd7, Chchd5, Rbx1, Wnt2, Cd276, Serpinb9,
Lrtm2, Tagap, Tax1bp3, Fam234b, Tkfc, Fyco1, Ptgfrn, Nsf, Tsc22d4, Cyria, Kif7, Prr13, Ppia, Smim3, Ctsc, Arpc1b, Irx1, Pop7, Tekt1, Scarb2, Mak16, Thrb, Psmg3, Ccr1, Flywch2,
Plxna2, Dmgdh, Eif2s1, Gnat1, Cxxc1, Emc6, Gpn2, Cerk, Ccdc167, Fam43b, Pitpnm1, Fabp1, Myorg, Fcrl2, Etnk1, Xpo1, St3gal2, LOC102554796, Sema5a, Ch25h, Dnm1l, Tor4a, Nmral1, Dnase2, Pter,
G6pc3, Mxra8, TRIM30E-PS1, Dclre1b, Cdc42se1, Fam229a, Fam184a, Socs2, RGD1564480, Ostf1, Snx2, Rprm, Zcchc24, Clip2, Alkbh5, Map4k4, Nup42, Rps5, Selenow, Cdkn1c, Prmt2, Atp5po, Pfn1, Hdac2, Nck2,
Rpp40, Snx19, Lonp2, Kti12, C2cd2l, Rpl13a, Tfcp2, Ehd4, Depdc7, Snx10, Cd68, Hck, Abcg5, Pln, Rft1, Mst1, Snx25, Il36b, Zfp511, Ifi30, Aurkaip1, P4ha1, Mff, Dcxr, Get1,
Ocln, Arsl, Hoga1, Arpc3, Adam8, Lta4h, Morn1, Cers5, Btg3, Plcb4, Pdlim7, Clcn5, Anp32b, Pdcd11, Slc12a2, Polb, Pnpla3, C4h2orf68, Stac3, Mzt2, Cdh23, Endod1, Zbtb45, Mad1l1, Eif3m,
Mcub, Tmbim7, Eif4e3, LOC290071, Zyg11b, Psmb8, Fmo1, Coro7, Sema4g, Gatad2a, Crip2, Ppp2r2d, Psma6, Gls, Gls2, LOC100910545, Arhgap18, Cobll1, Zzef1, Tlk1, Slc22a7, Csf2ra, Snd1, Prrc2b, Sike1, Atf6,
Nubp2, Slc25a37, Ctnna1, Med27, Smarcd3, Ctsz, Zbtb18, Slc20a2, Cyp2f4, Fkbp3, Bcas3, Rnasel, Tm4sf20, Nr2f1, Ddx52, Rnaseh2a, Tcf21, Ubd, Cmtm7, Nsd3, Slc60a2a, Antxr2, Rps6ka3, Ppp1r36, Nktr,
Pla2g4a, Itgb1, Mphosph6, Mphosph8, Thrsp, Med4, Cgref1, Phf20, Ciita, Myo6, Fcf1, Sh3gl3, Stx12, Adamts1, Nceh1, H2az1, Sumf2, Tagln2, Zdhhc23, C3, RPS3A1, Dvl1, Idh3g, Scyl3, Mmp15,
Acacb, Taf13, Aen, Jak2, Vps37a, Atxn10, Ppp4r1, Clstn1, Mrpl24, Pcare, Pnkd, Apoa4, Cinp, Slc25a29, Uba5, Clic2, Rasa3, Aqp4, Fyb1, Hacd4, Clic4, Litaf, Faap20, Polr2m, Aox1,
Usp8, Rpl27, Tspyl4, Ap2s1, Cdh22, Pf4, GM15772, Vxn, Zpr1, Trim2, Nat8, Hlx, Rtca, Tgfb1, LOC100912469, Cul2, Ddit4, Ptafr, Mix23, Rpl27a, Ppil3, Mrto4, Tmem53, LOC102552773, Gstm3,
Cenpv, Higd1a, Loxl1, Wnt4, Pfdn1, Aacs, Ramp1, Lipc, Exosc8, Obp3, Ciz1, Maco1, Ano1, Gart, Pycard, Arid5a, Kcnj8, Atox1, Lig4, Spsb1, Pdcd2, Krt87, Depdc5, Socs7, Spdya,
Sytl4, U2af1l4, Uqcrc1, Anxa4, Upb1, Reln, Krtcap3, Ppid, Hip1, Tars1, Map3k20, Ufd1, Hcfc2, Shcbp1, Rplp0, Zfp664, Coasy, Mgp, Tmem135, Pgls, Itih3, Tmt1b, Dut, Hnrnpu, Gadd45b,
Ccdc91, Kiaa1671, Fyn, Polr1e, Dusp18, Cdc23, Mrpl55, Plekhh1, Ier5l, Brcc3-ps7, C4bpa, RNASET2A, Sf3b5, Nipsnap1, Steap2, Fermt3, Tubb6, Sparc, Stk17b, ZFP750, Fblim1, Slc10a1, Gas2, Exosc1, Oaf,
Itgax, Gjd3, Il24, Coxfa4l3, Mllt1, Papss2, Lpar6, Sf3a3, Nr5a2, Cptp, Vps28, Fam220a, Atp5if1, Dnajc22, Dpy19l1, Hao2, Fbxo5, Sds, Med13, Vdac2, Tmem163, Sema4a, Dhrs4, Banf1, Eif3f,
Psmb4, Nnt, Ube2l3, Irs3, Nek6, Gstp3, Zmat2, Pcna, Aplnr, Pik3c2g, Tm6sf1, Ubtd2, Stat3, Nt5c3b, Ube2g1, Slc29a3, Iqgap2, Shpk, Hopx, Tgfbr3, Pak1, Isoc2a, Gja5, Myof, Atp10d,
Mmp10, Pdlim1, Snrpe, Dapk1, Otub2, Sult4a1, Frrs1, Il18bp, Plxnd1, RT1-M3-1, Adh7, Htra3, Kif1a, Popdc2, Pyroxd2, Scrib, Ppp1r27, Rfc1, Mtx1, Sema3f, Coro1c, Nusap1, Elp6, Tspan6, Trps1, Eif6,
Akap1, Cltc, Plpp3, Smad2, Inpp5b, Gngt2, Slc26a1, Myadm, Qrsl1, Mrpl57, Arhgap17, Chmp2a, Kat5, Krt19, Afm, Pira2, Snrpb, Nde1, Wdr75, Emilin1, Slc22a4, Gnmt, Sbsn, Kdm2b, Nudt5,
Arhgap30, Pdrg1, Cox4i2, Cops6, Ifitm2, Nqo1, Tgfbr1, Ccng1, Cdip1, Taldo1, Gusb, Adgrf5, Atp6v1f, Eid2b, Smc6, Tkt, Flrt3, Cpne2, Prodh1, Enpp1, Bscl2, LOC100911671, Slc1a2, Mavs, Mapre1,
Mpzl2, Slc25a44, Rab38, Ruvbl2, Dtnb, Arhgap27, Birc5, Igsf5, Srd5a1, Cnn2, Cib2, Aldh9a1, Entpd5, Ripk3, Noc2l, Armcx3, Ctss, Ctla2a, Zcchc10, Spint1, Acyp1, Kitlg, Fgfr4, Nfam1, Lbp,
Lrrc75a, Abcc6, Junb, Oxsm, Cd37, Actr10, Nr1h3, Akt1s1, Slc4a1, Eif2b3, Tbc1d1, Aspg, Ccnb1, TIC1, Slc25a23, Pros1, Nphp1, Sub1, Elovl2

Set: 14d DEN
